LJP005 MCF7 3H-dovitinib-10
Homo sapiens, Enrichr library LINCS L1000 Chem Pert

Set type: genes differentially expressed after treatment with a drug or compound
Resource: https://clue.io/

Up-regulated or higher (54):
- ANOS1 (anosmin 1)
- AQP1 (aquaporin 1 (Colton blood group))
- BHLHE41 (basic helix-loop-helix family member e41)
- BTG2 (BTG anti-proliferation factor 2)
- BTG3 (BTG anti-proliferation factor 3)
- CCL20 (C-C motif chemokine ligand 20)
- CENPE (centromere protein E)
- COL9A3 (collagen type IX alpha 3 chain)
- CRIP1 (cysteine rich protein 1)
- CRIP2 (cysteine rich protein 2)
- CSGALNACT1 (chondroitin sulfate N-acetylgalactosaminyltransferase 1)
- CXCL1 (C-X-C motif chemokine ligand 1)
- CXCL3 (C-X-C motif chemokine ligand 3)
- CXCL8 (C-X-C motif chemokine ligand 8)
- EFNA1 (ephrin A1)
- EPHA3 (EPH receptor A3)
- FAM171A1 (family with sequence similarity 171 member A1)
- FKBP14 (FKBP prolyl isomerase 14)
- FYN (FYN proto-oncogene, Src family tyrosine kinase)
- ICAM1 (intercellular adhesion molecule 1)
- ICAM4 (intercellular adhesion molecule 4 (Landsteiner-Wiener blood group))
- IFT57 (intraflagellar transport 57)
- LDLR (low density lipoprotein receptor)
- LMO3 (LIM domain only 3)
- MDK (midkine)
- MLF1 (myeloid leukemia factor 1)
- MT1E (metallothionein 1E)
- MT1F (metallothionein 1F)
- MT1G (metallothionein 1G)
- P2RX5 (purinergic receptor P2X 5)
- PDE4B (phosphodiesterase 4B)
- PDZK1IP1 (PDZK1 interacting protein 1)
- PRKCH (protein kinase C eta)
- PTPN6 (protein tyrosine phosphatase non-receptor type 6)
- RARRES1 (retinoic acid receptor responder 1)
- RCAN1 (regulator of calcineurin 1)
- RFX5 (regulatory factor X5)
- RNASE1 (ribonuclease A family member 1, pancreatic)
- ROBO1 (roundabout guidance receptor 1)
- RPS4Y1 (ribosomal protein S4 Y-linked 1)
- RUBCNL (rubicon like autophagy enhancer)
- SAT1 (spermidine/spermine N1-acetyltransferase 1)
- SATB2 (SATB homeobox 2)
- SERPINA3 (serpin family A member 3)
- SIK1 (salt inducible kinase 1)
- SOX9 (SRY-box transcription factor 9)
- SPARC (secreted protein acidic and cysteine rich)
- SPP1 (secreted phosphoprotein 1)
- TCIM (transcriptional and immune response regulator)
- TIPARP (TCDD inducible poly(ADP-ribose) polymerase)
- TNFAIP2 (TNF alpha induced protein 2)
- TNFAIP6 (TNF alpha induced protein 6)
- TOP2A (DNA topoisomerase II alpha)
- WFDC2 (WAP four-disulfide core domain 2)

Down-regulated or lower (56):
- ADM (adrenomedullin)
- ADRB2 (adrenoceptor beta 2)
- ANXA10 (annexin A10)
- ARMCX1 (armadillo repeat containing X-linked 1)
- ASPH (aspartate beta-hydroxylase)
- CCNE2 (cyclin E2)
- CD40 (CD40 molecule)
- CPA3 (carboxypeptidase A3)
- CSTA (cystatin A)
- DHRS2 (dehydrogenase/reductase 2)
- DKK1 (dickkopf Wnt signaling pathway inhibitor 1)
- DSP (desmoplakin)
- EFHD1 (EF-hand domain family member D1)
- EFS (embryonal Fyn-associated substrate)
- EGFR (epidermal growth factor receptor)
- ERLIN1 (ER lipid raft associated 1)
- ETS1 (ETS proto-oncogene 1, transcription factor)
- FOS (Fos proto-oncogene, AP-1 transcription factor subunit)
- GBP1 (guanylate binding protein 1)
- GLUL (glutamate-ammonia ligase)
- GULP1 (GULP PTB domain containing engulfment adaptor 1)
- HACD3 (3-hydroxyacyl-CoA dehydratase 3)
- HNMT (histamine N-methyltransferase)
- HOXB6 (homeobox B6)
- HPGD (15-hydroxyprostaglandin dehydrogenase)
- HSPA1A (heat shock protein family A (Hsp70) member 1A)
- JAG1 (jagged canonical Notch ligand 1)
- KRT18 (keratin 18)
- KRT19 (keratin 19)
- MAT2A (methionine adenosyltransferase 2A)
- MKNK1 (MAPK interacting serine/threonine kinase 1)
- MME (membrane metalloendopeptidase)
- MYL9 (myosin light chain 9)
- MYOF (myoferlin)
- NR2F1 (nuclear receptor subfamily 2 group F member 1)
- PBX1 (PBX homeobox 1)
- PDGFRA (platelet derived growth factor receptor alpha)
- PDZRN3 (PDZ domain containing ring finger 3)
- PERP (p53 apoptosis effector related to PMP22)
- PHACTR2 (phosphatase and actin regulator 2)
- PXDN (peroxidasin)
- S100A2 (S100 calcium binding protein A2)
- SEMA3C (semaphorin 3C)
- SFN (stratifin)
- SLC3A1 (solute carrier family 3 member 1)
- SPINK2 (serine peptidase inhibitor Kazal type 2)
- STAR (steroidogenic acute regulatory protein)
- TACSTD2 (tumor associated calcium signal transducer 2)
- TARP (TCR gamma alternate reading frame protein)
- TFAP2A (transcription factor AP-2 alpha)
- TFRC (transferrin receptor)
- TIMM9 (translocase of inner mitochondrial membrane 9)
- TOR1A (torsin family 1 member A)
- TSEN2 (tRNA splicing endonuclease subunit 2)
- UTP14A (UTP14A small subunit processome component)
- WNT5A (Wnt family member 5A)
